# decitabine DB01262 human GSE29077 sample 2546

Organism: Homo sapiens
Source: Enrichr library Drug Perturbations from GEO
Set type: genes differentially expressed after treatment with a drug or compound
Resource: http://www.ncbi.nlm.nih.gov/geo/

Up-regulated or higher (243):
C11ORF48, HSP90AA1, CDCA4, DDX21, RAB5IF, EEF2, RPLP0P6, AMIGO2, HLA-A, BEX4, MOK, RPL15, ORMDL2, MYL12A, H2BC12, ERCC1, RPL19, LAMB3, EEF1G, AKAP12, BYSL, MAEA, KRT8, CSTB, TPT1,
EIF3G, CDK2AP1, PSMD6, TIGAR, PLAUR, FTH1P5, NDUFB1, PSMB1, TUBA3D, RPL32, TM9SF2, ATP6V1H, CALCOCO2, ADNP, NME1, ALDOA, LRIF1, INTS8, DRC9, PSMD2, LOC100505584, BOLA2, TXNRD1, UBA52, RPL41,
S100A2, SPP1, EIF3B, DPM1, RPLP2, RNMT, RBMX, SEH1L, DDX43, PROCR, NT5E, SNAPC1, ACTG1, RPS18, NXT2, LSR, UBE2Z, ATP5F1E, SCRN1, DKK1, RPL28, RPS19, MAGEA5P, PLIN3, PSMA3,
MORF4, XAGE1B, XIST, RPLP1, CSNK2B, RPS20, H4C3, LIMA1, ARPC5L, SNF8, RARS1, RPL39, RPL35, STIP1, CHCHD2, USP11, MAGEB2, TXNDC9, GPRC5A, PPP1R11, YRDC, RPS29, S100A10, RPL12, DUSP6,
TMSB10, CHORDC1, RPL6, RPL13, RPS12, ZIC1, EIF1, RPS2, DYNC1H1, TJP2, H2BC12L, TRMT112, JPT1, TNKS2, RHOB, PLEK2, RPL31, RPL24, CCT4, MCUR1, RPS5, SINHCAF, GAGE8, GJA1, CCN1,
LDHA, SNRPD2, ADM, ARPC3, GAGE12I, IMPDH2, PNRC1, EIF4H, PRAME, FHL2, GAGE12E, POLR2B, DDX5, TFPI2, TSG101, TBCB, RPL37, RCOR1, EIF3CL, ATP5MJ, C1QBP, FAU, RPL36A, RPS4X, PSMA4,
CDO1, SEC61B, UTP6, CCN2, CKS1B, PSMD8, RPS23, PRR13, FTL, HSPH1, MMADHC, UFD1, RPS15, RRS1, UCHL1, VASP, XPO1, COXFA4, KRT18, GAGE3, SNRPD3, SAT1, EZR, FABP5, SUMO3,
ATP5MG, RPL27A, PRDX1, EIF3I, TPD52L2, NOC3L, RAP1B, SPINT2, RPL23A, RPL29, MT1E, TIMP1, MXRA7, HSPB1, UBC, C19orf53, ASMTL, TRIP12, HYOU1, TMSB4X, C11orf58, GPX1, SSX2B, TUBB2B, TAF10,
TUBA3C, RPL7A, PLK2, DHRS2, RPLP0, HSPA5, MAPRE1, COX6B1, SFN, CBX3, ARPC1B, GAGE5, EIF4A2, TAF9, FHL1, HOXC6, SLC25A6, NONO, ATIC, EIF3D, NIP7, SNRPG, RPS27, HSD17B12, DAZL,
H1-0, RPP40, RPL4, CD9, EGR1, SRP9, CCT3, PARK7, HMGN3, RPL8, SERF2, UBE2S, CCT2, GNB2, MYL6, PSMB3, UBA1, ZNF146

Down-regulated or lower (357):
ACADM, ACAT1, ACAT2, ACOT7, ACSL4, ACTL6A, ACTN1, ADAM9, AHNAK2, AMZ2, ANKRD27, ANXA1, AP3S1, APLP2, APP, ARMC1, ASNS, ASPH, ATOX1, ATP1B3, ATP5MC3, ATP5ME, ATP5MF, ATP5PB, ATP5PD,
ATP5PO, ATP6V1G1, ATRAID, AXL, B2M, BAG3, BANF1, BCAR3, BLOC1S5, BRCC3, BTF3, C2CD5, CACYBP, CALM2, CAPN2, CAPZA1, CAV1, CAV2, CBX1, CCNC, CCNG1, CCNH, CD59, CDC23, CDKN1B,
CEBPG, CENPU, CETN3, CHCHD3, CHMP3, CHPT1, CISD1, CLIC1, CLNS1A, COMMD8, COPB1, COPZ1, COTL1, COX5A, COX7B, CPNE3, CRYBG1, CRYZ, CSDE1, CTBP1, CTCFL, CTNNAL1, CTSC, CUEDC2, CYB5A,
CYC1, CYFIP1, DARS1, DAZAP1, DBF4, DBI, DDAH1, DDX39A, DECR1, DEK, DERA, DHFR, DMAC2, DNAAF5, DNAJB6, DNAJC13, DPY30, DSTN, DTL, DYNLL1, EI24, EID1, EIF3L, EIF6, EMC2,
EMP1, ENOPH1, ERBIN, ERGIC2, ERH, FAM3C, FAT1, FDFT1, FOSL1, G0S2, GARS1, GCA, GGCT, GGH, GINS1, GLDC, GLO1, GMNN, GNG10, GSTO1, GTF2IP1, GTF3A, GYG1, H3P6, HAT1,
HDAC1, HDAC2, HDGF, HIKESHI, HMGA1, HMGA2, HMGB2, HNRNPA1L2, HNRNPA1P10, HNRNPA2B1, HNRNPD, HNRNPH2, HPF1, HPRT1, HS3ST3A1, HSD17B4, HSPA1A, HSPD1, IARS1, ID1, ID3, IDH1, IFT57, INPP5A, INTS13,
IRAK1, ISCU, ISOC1, ITGA6, ITGAE, ITM2B, JTB, KCTD3, KPNA2, KTN1, LARP1, LASP1, LIPA, LRRC47, LRRC59, LSM6, LSM7, LYRM4, MAD2L1, MAGEA3, MAGOHB, MAPKAP1, MARCKS, MARS1, MATR3,
MCM3, MCM6, MELK, MFF, MIR21, MRPL13, MRPL19, MRPL22, MRPL3, MRPL9, MRPS10, MRPS18B, MRPS28, MSMO1, MSN, MT1H, MT1HL1, MT1X, MTERF3, MTHFD1, MYC, MYH10, MYOF, MZT2A, NAA50,
NACA, NACA4P, NAE1, NARS1, NBPF10, NBPF15, NCKAP1, NDFIP1, NDUFA7, NDUFA9, NDUFC1, NDUFS8, NMI, NOP53, NPC2, NQO1, NT5C2, NUCKS1, OAT, OLA1, PA2G4, PABPC3, PABPC4, PBK, PBX3,
PCLAF, PCNA, PDCD10, PDHX, PEPD, PERP, PFN1, PKM, PLAU, PLP2, PMPCB, PNN, POLR2H, POPDC3, PPA1, PPA2, PPIH, PPP3CA, PPT1, PRDX6, PRNP, PSMC6, PSMG1, PTK2, PTP4A2,
PTPRO, PTTG1, R3HDM1, RAB31, RACGAP1, RAD21, RAD51AP1, RAP1A, RB1, RBBP8, RDH11, REXO2, RFC4, RHOC, RIDA, RNASEH2A, RNF11, RPA3, RPAP3, RPL10A, RPL11, RPL26, RPL36AL, RPS13, RPS14P3,
RPS15A, RPS9, RTN4, RWDD1, SAE1, SCD, SCP2, SDCBP, SDHAF3, SDHD, SEC11A, SEC61G, SEC62, SEPTIN10, SEPTIN2, SERINC1, SERPINB6, SF3B5, SH3BGRL, SHCBP1, SLC25A13, SLC25A24, SLC7A5, SLIRP, SLK,
SMAP1, SMS, SMURF2, SNRPB2, SNRPF, SNX3, SNX7, SPC25, SRI, SRP14, SRP19, STK39, STRAP, STX8, SUCLA2, SUMO4, SYNCRIP, TBCA, TCEAL1, TCEAL9, TCERG1, THOC7, TIPARP, TM4SF1, TMED5,
TMEM126B, TMEM131, TMEM14B, TMEM158, TOP1, TOP2B, TPD52, TPX2, TRAM1, TTF2, TTK, TUBA1A, TUBB6, TWF1, TXN, UAP1, UBA2, UBE2V2, UBR7, UGCG, UGP2, UQCR10, UQCRB, VAMP7, VDAC3,
VPS52, WLS, XPOT, YARS1, YWHAQ, ZNF706, ZWINT

Study: GSE29077
